Set: LJP008 MCF7 24H-GSK-461364-10
Species: Homo sapiens
Database: Enrichr library LINCS L1000 Chem Pert
Set type: genes differentially expressed after treatment with a drug or compound
Resource: https://clue.io/

Up-regulated or higher (99):
- ADO (2-aminoethanethiol dioxygenase)
- AMDHD2 (amidohydrolase domain containing 2)
- BHLHE41 (basic helix-loop-helix family member e41)
- CAPN2 (calpain 2)
- CAVIN3 (caveolae associated protein 3)
- CCN5 (cellular communication network factor 5)
- CCNG2 (cyclin G2)
- CD52 (CD52 molecule)
- CD55 (CD55 molecule (Cromer blood group))
- CEACAM6 (CEA cell adhesion molecule 6)
- CKM (creatine kinase, M-type)
- COLEC12 (collectin subfamily member 12)
- CRELD2 (CRELD disulfide isomerase 2)
- CSTA (cystatin A)
- CTSL (cathepsin L)
- CYB5A (cytochrome b5 type A)
- DACH1 (dachshund family transcription factor 1)
- DCN (decorin)
- DDIT4 (DNA damage inducible transcript 4)
- DHCR24 (24-dehydrocholesterol reductase)
- DHRS7 (dehydrogenase/reductase 7)
- DNAJB2 (DnaJ heat shock protein family (Hsp40) member B2)
- DPP4 (dipeptidyl peptidase 4)
- DUSP1 (dual specificity phosphatase 1)
- DUSP4 (dual specificity phosphatase 4)
- EEIG1 (estrogen-induced osteoclastogenesis regulator 1)
- EGR2 (early growth response 2)
- FN1 (fibronectin 1)
- FXYD3 (FXYD domain containing ion transport regulator 3)
- GDF15 (growth differentiation factor 15)
- GM2A (ganglioside GM2 activator)
- GP2 (glycoprotein 2)
- GULP1 (GULP PTB domain containing engulfment adaptor 1)
- H1-10 (H1.10 linker histone)
- HMGCS1 (3-hydroxy-3-methylglutaryl-CoA synthase 1)
- HOPX (HOP homeobox)
- IFI30 (IFI30 lysosomal thiol reductase)
- IL1R1 (interleukin 1 receptor type 1)
- IL1R2 (interleukin 1 receptor type 2)
- IL1RN (interleukin 1 receptor antagonist)
- INSIG1 (insulin induced gene 1)
- ISG20 (interferon stimulated exonuclease gene 20)
- ITGB5 (integrin subunit beta 5)
- KLF4 (KLF transcription factor 4)
- LAMP2 (lysosome associated membrane protein 2)
- LMCD1 (LIM and cysteine rich domains 1)
- LPIN1 (lipin 1)
- LYST (lysosomal trafficking regulator)
- MARCKSL1 (MARCKS like 1)
- MB (myoglobin)
- MFAP5 (microfibril associated protein 5)
- MLPH (melanophilin)
- MME (membrane metalloendopeptidase)
- MSMO1 (methylsterol monooxygenase 1)
- MVP (major vault protein)
- MYBPC2 (myosin binding protein C2)
- NEB (nebulin)
- NRBF2 (nuclear receptor binding factor 2)
- NUPR1 (nuclear protein 1, transcriptional regulator)
- PAPSS2 (3'-phosphoadenosine 5'-phosphosulfate synthase 2)
- PDLIM5 (PDZ and LIM domain 5)
- PLA2G2A (phospholipase A2 group IIA)
- PLIN2 (perilipin 2)
- PRSS2 (serine protease 2)
- PRSS8 (serine protease 8)
- PSAP (prosaposin)
- PTGIS (prostaglandin I2 synthase)
- QSOX1 (quiescin sulfhydryl oxidase 1)
- RAP1GAP (RAP1 GTPase activating protein)
- RNASE1 (ribonuclease A family member 1, pancreatic)
- RNF128 (ring finger protein 128)
- ROBO1 (roundabout guidance receptor 1)
- RRAGC (Ras related GTP binding C)
- RTN2 (reticulon 2)
- S100A10 (S100 calcium binding protein A10)
- S100A14 (S100 calcium binding protein A14)
- SCD (stearoyl-CoA desaturase)
- SDC4 (syndecan 4)
- SNAI2 (snail family transcriptional repressor 2)
- SQLE (squalene epoxidase)
- SQSTM1 (sequestosome 1)
- STAR (steroidogenic acute regulatory protein)
- STK39 (serine/threonine kinase 39)
- STX3 (syntaxin 3)
- TBC1D8 (TBC1 domain family member 8)
- TIMM17B (translocase of inner mitochondrial membrane 17B)
- TIMP1 (TIMP metallopeptidase inhibitor 1)
- TIMP3 (TIMP metallopeptidase inhibitor 3)
- TMEM45A (transmembrane protein 45A)
- TNNC2 (troponin C2, fast skeletal type)
- TOMM34 (translocase of outer mitochondrial membrane 34)
- TPD52 (tumor protein D52)
- TSC22D3 (TSC22 domain family member 3)
- TSPAN8 (tetraspanin 8)
- TTN (titin)
- UPP1 (uridine phosphorylase 1)
- VAT1 (vesicle amine transport 1)
- WIPI1 (WD repeat domain, phosphoinositide interacting 1)
- ZNF589 (zinc finger protein 589)

Down-regulated or lower (51):
- ABCG2 (ATP binding cassette subfamily G member 2 (JR blood group))
- ARHGDIB (Rho GDP dissociation inhibitor beta)
- ASRGL1 (asparaginase and isoaspartyl peptidase 1)
- ATP2B2 (ATPase plasma membrane Ca2+ transporting 2)
- B3GNT1
- BCHE (butyrylcholinesterase)
- C3 (complement C3)
- C6orf62 (chromosome 6 open reading frame 62)
- CA12 (carbonic anhydrase 12)
- CAMK2N1 (calcium/calmodulin dependent protein kinase II inhibitor 1)
- CAV1 (caveolin 1)
- CCNE2 (cyclin E2)
- CDCA4 (cell division cycle associated 4)
- CHIC2 (cysteine rich hydrophobic domain 2)
- CTSB (cathepsin B)
- CXADR (CXADR cell adhesion molecule)
- CXCL10 (C-X-C motif chemokine ligand 10)
- CXCL11 (C-X-C motif chemokine ligand 11)
- EED (embryonic ectoderm development)
- ESR1 (estrogen receptor 1)
- FAM107A (family with sequence similarity 107 member A)
- GRWD1 (glutamate rich WD repeat containing 1)
- H4C3 (H4 clustered histone 3)
- HERPUD1 (homocysteine inducible ER protein with ubiquitin like domain 1)
- HLA-DQA1 (major histocompatibility complex, class II, DQ alpha 1)
- HLA-DQB1 (major histocompatibility complex, class II, DQ beta 1)
- IGFBP7 (insulin like growth factor binding protein 7)
- IGHD (immunoglobulin heavy constant delta)
- IGKV4-1 (immunoglobulin kappa variable 4-1)
- LMNB1 (lamin B1)
- LOXL2 (lysyl oxidase like 2)
- MPPED2 (metallophosphoesterase domain containing 2)
- MTHFD1 (methylenetetrahydrofolate dehydrogenase, cyclohydrolase and formyltetrahydrofolate synthetase 1)
- MUC1 (mucin 1, cell surface associated)
- NES (nestin)
- NPDC1 (neural proliferation, differentiation and control 1)
- OLFM1 (olfactomedin 1)
- PCK1 (phosphoenolpyruvate carboxykinase 1)
- PLAAT4 (phospholipase A and acyltransferase 4)
- PXMP2 (peroxisomal membrane protein 2)
- RTN1 (reticulon 1)
- SEC14L1 (SEC14 like lipid binding 1)
- SERPINA1 (serpin family A member 1)
- SERPING1 (serpin family G member 1)
- SLC75A1 (solute carrier family 75 member 1)
- SMURF2 (SMAD specific E3 ubiquitin protein ligase 2)
- SPARCL1 (SPARC like 1)
- STAB1 (stabilin 1)
- TFR2 (transferrin receptor 2)
- TMPO (thymopoietin)
- TP53 (tumor protein p53)
